CRCGN011_HEPG2_24H:D13
Homo sapiens, Harmonizome dataset Carcinogenome Chemical Perturbation Carcinogenicity Signatures

geranyl acetate 39.6 um perturbation at 24 h in HEPG2 (Carcinogenome)

Set type: small molecule perturbation
Association: gene-small molecule perturbation associations by differential expression of gene following small molecule perturbation
Measurement: gene expression by L1000 assay

Increased expression (26):
- STK10 (serine/threonine kinase 10)
- RPL39L (ribosomal protein L39 like)
- MYLK (myosin light chain kinase)
- CARMIL1 (capping protein regulator and myosin 1 linker 1)
- PHKG2 (phosphorylase kinase catalytic subunit gamma 2)
- ABCC5 (ATP binding cassette subfamily C member 5)
- NOTCH1 (notch receptor 1)
- UBQLN2 (ubiquilin 2)
- CCDC92 (coiled-coil domain containing 92)
- ABHD6 (abhydrolase domain containing 6, acylglycerol lipase)
- MAP7 (microtubule associated protein 7)
- CCL2 (C-C motif chemokine ligand 2)
- IKBKE (inhibitor of nuclear factor kappa B kinase subunit epsilon)
- COQ8A (coenzyme Q8A)
- GPER1 (G protein-coupled estrogen receptor 1)
- LCN2 (lipocalin 2)
- PSMB8 (proteasome 20S subunit beta 8)
- RNF167 (ring finger protein 167)
- NOSIP (nitric oxide synthase interacting protein)
- CD40 (CD40 molecule)
- USP9X (ubiquitin specific peptidase 9 X-linked)
- HNRNPAB (heterogeneous nuclear ribonucleoprotein A/B)
- ALG3 (ALG3 alpha-1,3- mannosyltransferase)
- TPST1 (tyrosylprotein sulfotransferase 1)
- CFAP20 (cilia and flagella associated protein 20)
- RER1 (retention in endoplasmic reticulum sorting receptor 1)

Decreased expression (34):
LDHD, LSR, CCDC86, TIMM9, CNDP2, SLC7A5, CDKN1B, IARS2, CDC20, TUBB6, CTNND1, GNAS, LYPLA1, GDF15, TCTN1, OXA1L, CDC25B, MRPL15, HOXC8, PNMA8A, JPT2, ITGB1BP1, MAOA, FOXO1, LSM5,
TREM2, PSPC1, LYPLA1-TCEA1, SLC66A2, S1PR1, TMEM258, SUCLA2, SSR3, GPN2
